Diprotin-A
Homo sapiens, Enrichr library LINCS L1000 Chem Pert Consensus Sigs

Set type: genes differentially expressed after treatment with a drug or compound
Resource: https://maayanlab.cloud/sigcom-lincs/#/Download

Up-regulated or higher (249):
SERPING1 RRM2 SSBP1 SLC16A6 PLAGL1 RRS1 PAXIP1 DUSP4 RPS6KA5 IFI44L FABP4 AEBP1 FGF7 RNF125 GNAS MRPL40 TPD52 GATM CRISP3 MID1IP1 SH3BP4 SPARCL1 IKZF1 GABRP ANK2
SLPI VPS28 CAPNS1 MCM5 LTF AUH SLC5A6 GINS2 ANXA1 TUBA1A MID1 EIF2S3 COL6A3 C1R EFEMP1 QRSL1 PUS7 PHKA1 HAS2 C1RL DSP TM4SF1 PFDN2 TMEM185B HIRA
IL17RB CSRP1 PAX6 CALD1 COL15A1 OPHN1 POSTN THBS2 TGFBR2 PCOLCE EYA2 STK39 GSTK1 PDE3B PERP TMEM230 UFC1 LPAR1 GNG11 BHLHE41 MCM7 POLR2I TFRC GPI CHD9
ARHGAP15 SEMA3C NCBP2 MYH11 GATAD1 CHPT1 SRPX TIMM9 TFPI2 PLIN3 CHAC1 LOX PBK PHC2 IGLL1 TCTA MAGEA6 PCDH9 IGFBP6 C1S SNAI2 PLSCR3 CYTL1 ADARB1 ECT2
CST7 ALDH1A1 NXT1 PRRX1 NOL3 USP18 CHL1 IMPDH1 CP STEAP1 SOX9 IL1R1 MCM4 CFD ALDH1A3 SGCE ARHGEF6 TUBB MAGEA12 POPDC3 COL1A1 ACLY EHBP1 UBE2E3 IGFBP5
COMT WDR7 SUV39H1 GGH MSX1 ADIPOQ NR2F6 SCNN1A FABP5 KRT7 CUL1 DYNLT1 CFI ABCG1 SFRP4 CHRDL1 TIMCC CAV2 LRRC17 TRIM16 COMMD3 HMGB2 CXCL12 FBN1 PCNA
UPK1B IFITM3 NCALD GINS1 S100A7 CASP2 SMYD2 STEAP3 SCD5 RPL10 TIA1 ELF5 MAB21L1 DKK1 COL1A2 MAN1A1 KRT23 TXNL4A LUM BAG2 MTUS1 FGGY ANKRD27 MAGEA3 NRN1
ZIC1 PALMD NEUROD1 COL3A1 ACYP2 AKAP12 DCLK1 ASPH GSE1 EHF CEACAM1 RELN PCLAF ITPR1 CRIP2 FAP ABCA8 EMP1 GTF2I KRT19 GALNT12 MET COQ9 ZFHX4 MCM6
ACTG2 CLU PCOLCE2 PCBP4 PIP WLS POU4F1 HOPX FXYD5 FGF13 CYP4F3 CFH PMP22 BPHL GABRE F5 COL5A2 ADH1B TLE5 OSMR S100B TYMS FOXD1 GREM1 INHBB
ACTA2 RFC2 PDLIM3 LAMA4 LIF RARRES1 DCN MCM2 SERPINB3 NETO2 TMX4 STAP1 TLE2 LTBP2 DPYD IGF2BP3 F12 LEPR HILPDA CD96 NR2F1 PHYH TGM2 ARHGAP25

Down-regulated or lower (248):
AAMDC ACAT2 ACTA1 ACTC1 AFF1 AGT AIF1 ALDH1A2 ALDH2 ANOS1 ANXA3 AOC1 AP1M2 ARG2 ARMCX1 ARMCX2 ASRGL1 ATG2A ATP6V1A ATP6V1D AVPI1 BAG3 BANK1 BASP1 BBX
BEX1 BMP2 BST2 BTG2 CA2 CADM1 CAMK1 CAPG CASP1 CASP10 CCK CCL20 CCND2 CD40 CD9 CDC42EP3 CHFR CHGB CIT CLC CLDN1 CLGN CLTB COL11A1 COL17A1
CORO1C CPB1 CPE CPVL CTBP2 CTH CTSE CTSH CX3CR1 CXCL14 CYBB DACH1 DAPK1 DDIT3 DKK4 DNAJB6 DNAJC6 DPYSL2 DYNC1LI2 E2F2 EAPP ERBB4 ESR1 EXOSC4 FABP1
FAM117A FAM171A1 FBP1 FBXO2 FCER1G FOSL2 FXYD6 GAB2 GADD45B GALNT3 GATA3 GATA6 GLB1L2 GLUD1 GNAL GPATCH8 GPRC5C GPX3 GSTM3 GSTP1 HCK HEPH HMOX1 HSD17B12 HSPA4L
HSPB8 HYOU1 IFI27 IFI30 IGSF1 INAVA INPP5F INSR IRF8 KAT7 KCNK12 KCNK3 KCNN2 KCTD14 KLF10 KLHL21 KLK5 KRT20 L1TD1 LAMC2 LAMP5 LCP1 LGALS2 LGALS4 LILRA2
LIN28A LST1 LTA4H LTB LUZP1 LY6H LYZ MAFB MAOA MAP2K1 MICB MMP10 MS4A6A MSLN MT1E MT1G MTMR11 MUC2 NANOG NAT1 NCAM1 NDRG1 NEFH NELL2 NLRP3
NPC2 NPTX2 NRGN OSBP P3H2 PAK1 PARM1 PCK2 PCP4 PCSK1N PDZK1IP1 PEG3 PELI1 PFKFB3 PFKM PHLPP1 PIN1 PLA2G2A PLAC8 PLEK PLEKHF2 PPBP PPM1B PRG2 PRKAR2B
PRKCQ PROM1 PSAP PSAT1 PTPRE QPCT RAB11FIP1 RAB38 RAP2A RAPGEF2 RASL11B RBM47 RGS2 RHOB RHOF RND2 RNF19B RSF1 S100A12 SALL2 SCG5 SCPEP1 SCUBE2 SERPINB9 SERPINH1
SERPINI1 SEZ6L2 SGK1 SIK1 SLC38A1 SLC39A6 SLC3A2 SLC47A1 SLC7A5 SLC7A8 SLC9A6 SMAP1 SNCA SPAG9 SPINK4 SPINT2 SPOCK1 SPP1 SRC STUB1 STX3 SULT1C2 TAL1 TBX3 TCEAL2
TFF1 TGFBI THY1 TIAM1 TM7SF2 TNFRSF21 TNIP1 TNNI2 TNNT1 TSC22D3 TSPAN13 TST TUFT1 TXNDC9 TXNIP UBR4 UCP2 UFM1 VCAM1 VNN1 WASHC4 WBP1L WDR47
